Organism: Homo sapiens
Source: CM4AI KOLF21J CRISPRi Gene Perturbation Atlas, Harmonizome

Up-regulated genes (306):
ABCA6, ABCC3, ACKR4, ACOT1, ACOT6, ACTA1, ADAD2, ADAMTS18, ADCY4, ADGRD1, ADH6, ADRB1, AGGF1, AIPL1, ANKRD20A1, ANKRD36B, ANKS1A, ARHGAP36, ARHGEF16, ARHGEF33, ARL5C, ARMH1, ART1, ASCL5, ASIC4,
ATP6V0E1, ATP6V1E1, BAHCC1, BATF3, BCO2, CARD9, CATSPERQ, CBFB, CCDC121, CCDC154, CCDC27, CCDC83, CCN3, CCNO, CD8B, CDC42EP5, CELF3, CETP, CFP, CGB2, CHRNB3, CLEC4A, CLIC2, CLNK, CMPK2,
CNDP1, CNGB1, CNTF, COL20A1, COLEC10, CRX, CRYAB, CSTA, CTXND1, CXorf58, CYP2A6, CYP2E1, DEFB134, DENND6A, DIAPH2, DKK2, DLL3, DNAH2, DNAJB1, DOC2B, DPF3, DRD5, DYNC2I1, DZANK1, EMCN,
EPHA7, EPOP, ERICH6, ETV2, ETV7, EVPL, EYA4, FAM204A, FBXO15, FCRLB, FGF16, FGR, FHIT, FHL3, FIBIN, FMO2, FOSL2, GALNT9, GANC, GET1, GJA9, GJB1, GJD2, GLYATL1B, GNS,
GPR119, GPR180, GPR4, GSC, GSG1, GYPE, H3-3B, HAS1, HIGD1C, HMGB3, HMX3, HTR2B, ICAM2, ICAM4, IFI16, IFIT1, IFT74, IL12A, IL12RB1, ITGBL1, KCNJ15, KCNJ8, KCNK2, KCNK7, KCNK9,
KHDC3L, KIAA1755, KLF1, KLHL27, KLHL6, KLK7, KLKB1, KRT80, LAMA2, LAMP3, LECT2, LENG1, LEP, LEUTX, LIMK1, LIPJ, LOC114841035, LORICRIN, LRRC63, LST1, LTF, LY6L, LZTR1, MAMLD1, MAN2C1,
MAP3K2, MAPRE2, MARCHF1, MBNL1, MEIS2, MESP1, METTL21C, MEX3A, MGARP, MGMT, MIER2, MOS, MRNIP, MSANTD3, MST1R, MT1E, MT1G, MT1X, MT2A, MUC4, MUC7, MUSK, MYDGF, MYH1, MYO16,
NACAD, NAT2, NBPF8, NCEH1, NCOA3, NDUFAF7, NEO1, NHERF4, NHLRC4, NMUR2, NOMO1, NOX1, NOX3, NPIPB9, NPNT, NUDT18, NXN, ODAD1, OPRL1, OR52A5, OR6C74, OR6J1, OR7D2, OR8D4, OSBPL5,
P2RX3, PAG1, PAX7, PBRM1, PCDHA2, PCDHAC2, PCDHB9, PCDHGA2, PDCD5, PJA1, PJVK, PLAC1, PLCD4, PLGLB1, PNMA6E, POU2AF2, POU3F2, PPP1R14C, PPP1R3D, PRMT7, PRPF19, PRSS33, PRSS50, PRSS56, PTCRA,
PTGER4, PTGR3, PTH1R, PTPRB, QNG1, RAB12, RAPH1, RASSF1, RFX6, RGPD4, RGPD5, RGS14, RHCG, RUVBL1, S100A14, SCEL, SCML4, SCN3A, SERPINA10, SERPINE1, SERTM2, SHE, SHISA8, SIGLEC10, SLC10A1,
SLC10A5, SLC12A3, SLC17A1, SLC17A7, SLC1A1, SLC25A53, SLC30A2, SLC9A3, SLC9C2, SNAPC5, SOS1, SPACA9, SPACDR, SPC25, SPEM2, SPINK2, SPINK6, SPMAP2L, SPMIP2, STMND1, SUPT4H1, SYT5, TACSTD2, TAS2R43, TBX15,
TBX22, THOC6, TIGIT, TIMD4, TMC2, TMEM156, TMEM179, TMIGD3, TMOD4, TMPRSS4, TNC, TOR2A, TP53AIP1, TP53I13, TPBGL, TREM1, TRPC5OS, TSPAN19, TTC7B, TUBB6, TWSG1, ULBP3, UPK2, VPS39, VSIR,
VWA3A, XCL1, YEATS4, ZNF593OS, ZNF843, ZSCAN26

Silenced gene: CMTR1
